Organism: Homo sapiens
Source: Enrichr library HDSigDB Human 2021
Set type: gene signatures collected for Huntington's disease research
Resource: https://www.hdinhd.org/

Genes (170):
FBXO9, DOCK10, H2AC19, EMILIN1, OTOF, FTSJ3, ZNF235, SUSD6, H4C9, FOXJ1, CPT1C, H4C1, CNTNAP3C, SULT1A1, PCDH11Y, RPS4X, PTCHD4, SAMD15, TMSB4X, AEN, H4C4, LIF, BBS9, IFITM2, VWCE,
TRIM34, TNFRSF10A, POP5, ACTA1, TNFRSF10C, PTPN21, ABCF2, RNF103-CHMP3, SPTLC2, H3C13, TRIM17, H4C15, ACOT1, POLR2J2, TP53I11, TUBB4B, ENTR1, PCDH11X, RPS27L, PRKY, FAM86B1, EPHA2, H4C8, ADAMTS1, GSTM1,
SPATA18, PPP1R17, NLGN4X, EIF1AY, FAAH, H3C15, PRKX, FKBP11, LRRC4, TP53, NHLH2, CNTNAP3B, GSTM5, NDUFAF8, LYPLA2, TOE1, ADAMTS10, GALE, IFIT1, PPM1D, TNFRSF10D, TNFRSF10B, PLK2, BCOR, ERBB3,
THNSL2, AGAP1, PACSIN3, TSPAN11, CALR, KNOP1, H4C2, GPR108, IFT122, H4C16, ARHGEF6, SUSD5, DPYSL4, POLR2J, PCK2, FBXO10, KDM8, SLC9A8, ACKR3, BAX, ABCB6, H4C14, PHLDA3, SRY, OVCA2,
POLR2J3, KLK5, ZMAT3, NAPRT, TGFB1, DYNC2I2, CTPS1, H4C5, SULT1A3, SDC1, EMP1, TBL1X, SCARF1, INPP5D, MXRA8, SLC5A6, MATN2, SLC61A1, TRIM61, SSBP4, EIF1AX, RNF187, TGFBI, H4C11, RER1,
H4C12, NR1I2, GPS2, FLRT2, CHMP3, SLC12A8, H4C3, ACOT2, CNTNAP3, DMAC2, KDM5D, PCDHA9, H2AC18, IFIT1B, THOC3, SERPINB7, IFITM3, H4C13, WDR4, MUC19, SULT1A2, BTG2, TBL1Y, LCMT2, FDXR,
TLCD1, CCND1, EEF2KMT, EDA2R, SULT1A4, NLGN4Y, COMMD5, H3C14, NSUN4, PLEKHO1, H4C6, ABCF2-H2BK1, FAM86B2, SLC24A3, LHFPL6, ANKRD17, DDB2, CDKN1A, HSPA1A, LTF

Gene list: Genes Down-Regulated In HD109Q Vs Normal GSE124664
Study: GSE124664
